Organism: Homo sapiens
Source: Harmonizome dataset LINCS L1000 CMAP Signatures of Differentially Expressed Genes for Small Molecules
Set type: small molecule perturbation
Association: gene-small molecule associations by differential expression of gene following small molecule perturbation
Measurement: gene expression by L1000 assay

Increased expression (22):
1060P11.3 AMIGO2 ARMCX1 BICC1 BTG2 CAV1 CD40 CD52 CFD DHRS2 G0S2 MAN1A1 MDFIC MT1F PDGFD PRKAR2B S100A8 S100A9 SFRP1 SLC2A3 TMEM45A XIST

Decreased expression (8):
C1QB, CLIC4, EBP, LAPTM4B, MSLN, S100P, SCD, TLR4

Set: BRD-K74767048_-666_MCF7_24.0_h_10.0_um
